Gene set: 14d MXS
Species: Rattus norvegicus
Database: Enrichr library TG GATES 2020
Set type: genes differentially expressed in rat or human cells and tissues after a compound
Resource: https://toxico.nibiohn.go.jp/english/

Genes (75):
- Afg1l (AFG1 like ATPase)
- Akr7a3 (aldo-keto reductase family 7 member A3)
- Aldh1b1 (aldehyde dehydrogenase 1 family, member B1)
- Alkbh2 (alkB homolog 2, alpha-ketoglutarate-dependent dioxygenase)
- Angptl4 (angiopoietin-like 4)
- Apol7a (apolipoprotein L7A)
- Arrdc3 (arrestin domain containing 3)
- Asrgl1 (asparaginase and isoaspartyl peptidase 1)
- Tat (tyrosine aminotransferase)
- Bud13 (BUD13 spliceosome associated protein)
- Ccn2 (cellular communication network factor 2)
- Ccnl2 (cyclin L2)
- Cmc1 (C-x(9)-C motif containing 1)
- Cyp17a1 (cytochrome P450, family 17, subfamily a, polypeptide 1)
- Cyp7a1 (cytochrome P450 family 7 subfamily A member 1)
- Dhfr (dihydrofolate reductase)
- Dusp6 (dual specificity phosphatase 6)
- Ednra (endothelin receptor type A)
- Elovl6 (ELOVL fatty acid elongase 6)
- Epha2 (Eph receptor A2)
- Ero1a (endoplasmic reticulum oxidoreductase 1 alpha)
- Ero1b (endoplasmic reticulum oxidoreductase 1 beta)
- Eva1a (eva-1 homolog A, regulator of programmed cell death)
- Fbxl17l1 (F-box and leucine-rich repeat protein 17 like 1)
- Foxo3 (forkhead box O3)
- Gsta3 (glutathione S-transferase alpha 3)
- Hsd17b7 (hydroxysteroid (17-beta) dehydrogenase 7)
- Hyls1 (HYLS1, centriolar and ciliogenesis associated)
- Id4 (inhibitor of DNA binding 4)
- Il1b (interleukin 1 beta)
- Il6r (interleukin 6 receptor)
- Irx1 (iroquois homeobox 1)
- Isyna1 (inositol-3-phosphate synthase 1)
- Kcnj15 (potassium inwardly-rectifying channel, subfamily J, member 15)
- Kcnk5 (potassium two pore domain channel subfamily K member 5)
- Klf3 (KLF transcription factor 3)
- L3hypdh (trans-L-3-hydroxyproline dehydratase)
- Lum (lumican)
- Mbnl3 (muscleblind-like splicing regulator 3)
- Mdfic (MyoD family inhibitor domain containing)
- Mt2 (metallothionein 2)
- Naa15 (N(alpha)-acetyltransferase 15, NatA auxiliary subunit)
- Nfe2l2 (NFE2 like bZIP transcription factor 2)
- Noct (nocturnin)
- P2ry2 (purinergic receptor P2Y2)
- Pde4b (phosphodiesterase 4B)
- Per2 (period circadian regulator 2)
- Phlda3 (pleckstrin homology-like domain, family A, member 3)
- Pilra (paired immunoglobin-like type 2 receptor alpha)
- Plekhb1 (pleckstrin homology domain containing B1)
- Rchy1 (ring finger and CHY zinc finger domain containing 1)
- Rnf125 (ring finger protein 125)
- Serpine2 (serpin family E member 2)
- Sgk1 (serum/glucocorticoid regulated kinase 1)
- Slc1a3 (solute carrier family 1 member 3)
- Slc25a25 (solute carrier family 25 member 25)
- Stra6l (STRA6-like)
- Syt2 (synaptotagmin 2)
- Tfrc (transferrin receptor)
- Tgif1 (TGFB-induced factor homeobox 1)
- Tifa (TRAF-interacting protein with forkhead-associated domain)
- Tmem150c (transmembrane protein 150C)
- Tom1l2 (target of myb1 like 2 membrane trafficking protein)
- Traf6 (TNF receptor associated factor 6)
- Trak1 (trafficking kinesin protein 1)
- Trib1 (tribbles pseudokinase 1)
- Tsc22d1 (TSC22 domain family, member 1)
- Tsc22d3 (TSC22 domain family, member 3)
- Ugt2b1 (UDP glucuronosyltransferase 2 family, polypeptide B1)
- Uqcc6 (ubiquinol-cytochrome c reductase complex assembly factor 6)
- Wfdc2 (WAP four-disulfide core domain 2)
- Wipi1 (WD repeat domain, phosphoinositide interacting 1)
- Xk (X-linked Kx blood group antigen, Kell and VPS13A binding protein)
- Zdhhc22 (zDHHC palmitoyltransferase 22)
- Zfp189 (zinc finger protein 189)
